CPC001 PC3 6H-dichlorobenzamil-10.0
Homo sapiens, Enrichr library LINCS L1000 Chem Pert

Set type: genes differentially expressed after treatment with a drug or compound
Resource: https://clue.io/

Up-regulated or higher (46):
- ZNF512B (zinc finger protein 512B)
- CPD (carboxypeptidase D)
- REEP4 (receptor accessory protein 4)
- PKLR (pyruvate kinase L/R)
- PPFIBP2 (PPFIB scaffold protein 2)
- NBR1 (NBR1 autophagy cargo receptor)
- PHKB (phosphorylase kinase regulatory subunit beta)
- RREB1 (ras responsive element binding protein 1)
- PTMA (prothymosin alpha)
- PPP1R14B (protein phosphatase 1 regulatory inhibitor subunit 14B)
- MTMR7 (myotubularin related protein 7)
- AP1S1 (adaptor related protein complex 1 subunit sigma 1)
- ADH5 (alcohol dehydrogenase 5 (class III), chi polypeptide)
- TG (thyroglobulin)
- CXCL5 (C-X-C motif chemokine ligand 5)
- MIF (macrophage migration inhibitory factor)
- PPIA (peptidylprolyl isomerase A)
- HSPH1 (heat shock protein family H (Hsp110) member 1)
- MALT1 (MALT1 paracaspase)
- HSP90B1 (heat shock protein 90 beta family member 1)
- IGKC (immunoglobulin kappa constant)
- CRY2 (cryptochrome circadian regulator 2)
- RPA1 (replication protein A1)
- SMARCA4 (SWI/SNF related BAF chromatin remodeling complex subunit ATPase 4)
- RGS9 (regulator of G protein signaling 9)
- EDA (ectodysplasin A)
- FAH (fumarylacetoacetate hydrolase)
- IREB2 (iron responsive element binding protein 2)
- ABR (ABR activator of RhoGEF and GTPase)
- NPEPL1 (aminopeptidase like 1)
- CXCR5 (C-X-C motif chemokine receptor 5)
- MEIS3P1 (Meis homeobox 3 pseudogene 1)
- DICER1 (dicer 1, ribonuclease III)
- NCR3 (natural cytotoxicity triggering receptor 3)
- IGF1R (insulin like growth factor 1 receptor)
- NPHP4 (nephrocystin 4)
- ATXN2L (ataxin 2 like)
- BSPRY (B-box and SPRY domain containing)
- SPICE1 (spindle and centriole associated protein 1)
- MAP2K2 (mitogen-activated protein kinase kinase 2)
- FRZB (frizzled related protein)
- ARID4B (AT-rich interaction domain 4B)
- CEP76 (centrosomal protein 76)
- IGHM (immunoglobulin heavy constant mu)
- ZNF33B (zinc finger protein 33B)
- MT1G (metallothionein 1G)

Down-regulated or lower (18):
ACTL8, AP1M2, ARMH3, ASMT, BABAM2, CASKIN2, CBX8, CYP1A1, EEF1G, EPB41L2, INPP1, KIF14, KYAT3, OXCT1, PGAP4, SLC1A4, TJP1, ZNF862
